# GSE253089_0_v_1_ephb2_human

Organism: Homo sapiens
Source: Harmonizome dataset RummaGEO Gene Perturbation Signatures
Set type: gene perturbation
Association: gene-gene perturbation associations by differential expression of genes across RNA-seq samples from NCBI GEO
Measurement: gene expression by RNA-seq

ephb2 wt skin cell line primary human dermal fibroblast wild type tgf b1 vs ephb2 ko skin cell line primary human dermal fibroblast knock tgf b1 (RummaGEO, )

Increased expression (814):
HLA-C, TNFSF10, TRIM56, PLA2G4C, SPTBN5, PYM1, NIPAL1, IL15, TLR2, UNC93B1, CETP, RASA3, PATL1, ACP3, PTGDR, IRF1, NUP205, QKI, PTPRE, MYLIP, GOLM1, GLRX, SLC25A28, IFNL1, PAIP2,
CCDC15, KHK, KCNC4, MGME1, STAT2, PIK3AP1, TTC38, PCNA, BATF, SEC14L2, TNFSF13B, HIVEP1, ISL1, RSAD2, RRP12, HLA-DPA1, TMEM123, ADO, TMEM201, GIMAP2, SPDL1, ZBTB38, H2AC19, E2F7, WDR74,
C3orf80, WDR75, CITED4, ADAM17, RBMS2, PRMT7, ETV7, ZNF680, SSTR2, ZMYND8, MICB, SASH1, TNFRSF14, TPBG, DUSP5, PLAT, ACSL5, STIMATE, TRIM6-TRIM34, MSRA, ANKRD45, UBXN11, CMPK2, TRPV2, BTN3A1,
CDK5RAP1, LPAR6, ATL1, ZNF138, PHF11, C1GALT1C1, APOBEC3D, TRIM5, KCTD14, MMP3, RASSF8, SLC15A3, AKAP7, MOB3C, CHEK2, TANK, F2RL1, ASAH2B, ELF4, DHRSX, BEGAIN, VRK2, TXLNB, CTSL, MOV10,
CNIH3, GPR84, TBX21, SHISA5, AXL, PARP9, GBP4, BMP2, CUL4B, COA6, N4BP1, TNFSF15, TWNK, PSMA3, ZC3H12C, C5orf15, ARHGAP27, IL22RA1, APOL6, GPATCH4, KRT78, ACY3, CLSTN3, TRIM14, FAM237B,
INPP5D, YEATS2, NFIA, SMCR8, TMEM62, NLRC5, LYAR, STAT1, ISG15, FBXO6, CCDC86, ADGRE2, KIAA1755, NAPSA, JADE2, CEBPZ, RANBP10, RNF149, APOBEC3F, MAD2L1BP, ABLIM2, TLR3, CMTM2, POU2F1, PMAIP1,
SPRY4, DCAF7, SLC16A4, STEAP1, SFTPC, PHC2, ENTHD1, PSMB2, USP15, ZNF274, NPPC, VAV3, PRR12, HLA-E, MX2, NUDCD1, TRIM22, DNPEP, ACVRL1, PXT1, SPARCL1, CFH, ELMO2, TMEM171, TRPS1,
CD274, RAD9A, ZNF224, ZFYVE19, PARP14, ETV4, ECE1, YJU2, CNOT6, CHRNA5, CLDN23, ITPKA, BCL6B, ANKRD17, MAPK13, JUN, CD68, CASP1, VCAM1, STAP2, XAF1, ACSL4, ZNF493, KMO, COMT,
ALOXE3, TAPBPL, ZNF121, GGT5, NBPF20, ABL1, PLAUR, GTF2B, ABI2, LOXL4, ABR, GPBP1, VMA12, CDK5RAP2, LYSMD4, BCL2L13, SCN1B, CHMP5, CSPG4, TENT2, TBX3, SELENOI, SUOX, B3GNT2, HMGA2,
TRAFD1, XPC, IRS1, RAC2, PDCD11, CCDC77, PALB2, CLIC1, ZNF28, CCDC83, PLEK2, TRIM38, LPXN, GFPT2, PPIF, DGLUCY, AP5B1, HERC6, DLGAP4, CCND3, IFIH1, MRPL17, TIRAP, POLA2, CDC42SE1,
CHD8, DUSP3, JARID2, IL15RA, RAB38, NOP2, KDM6A, TAF8, CPNE8, SP100, PLSCR1, KCNN4, TRIM21, CPT1B, TRIM69, IFI30, EHD1, KICS2, FRMPD4, GRINA, COL5A3, INPP1, C6orf47, IRF2BPL, SHFL,
TSR1, CRYBG2, BAK1, AHSA1, ARSJ, GJB2, MLPH, SETX, NUB1, ANGPTL1, SMCHD1, AGBL2, SLC37A2, PLCL2, CKS2, DDX60L, IL24, LIMD1, MRPL32, PSMB9, TRERF1, KRT222, PPP2R1B, MFNG, LGALS3BP,
NAMPT, BCL2A1, CH25H, APOL1, VGF, TMEM140, SLC39A2, C17orf100, RNF40, EIF2AK2, CLSTN1, ABCA1, IFI44L, HNRNPC, ETV1, FGF5, TWIST2, FMNL1, PUDP, RPS6KA1, GCH1, ELOF1, FBXO39, RFX5, AREG,
CASP8, NAA15, KL, PHACTR4, PDHX, SMTNL1, GBP2, COL7A1, FAM111A, ACSM5, BDKRB2, MFSD12, BCL2L1, CHD1, DTX3L, OASL, NXT2, PTTG1, TAC3, IFIT1, NECAP1, PNRC2, ABCB9, RHEBL1, SLC22A23,
CREM, IL36RN, CARD16, SPRED3, PPAN-P2RY11, MTF2, FHOD1, PRDM8, RSPO3, HLA-B, USP42, ADRA2A, TGIF1, PSMA6, ZNF845, FANCL, NUP62, TRHR, BTN2A2, TNFRSF1B, SEMA4B, NECTIN2, CCR1, IER5, CCL7,
MAML1, RMI2, DDX60, CNTRL, P2RX5, ISG20, CFB, PARP10, LYSMD2, IFIT5, ZC3HAV1, PCNX1, ATXN7L2, NEFM, HLA-DRA, EREG, GRIP2, RIGI, ITPRIP, PLSCR2, PAXBP1, HIC1, TMEM164, HOOK2, ARID3A,
PI4K2B, SLC25A19, SNX27, PPM1K, RBCK1, STAT6, RBM47, GJD3, MT2A, ZNF710, FNDC3A, AFF1, PTCD3, ATG7, EPSTI1, SH2B3, IFIT1B, NUP160, AGRN, UBE2L6, IFITM1, CDC42EP4, RAB20, SPATS2L, USP18,
SOAT2, GLDC, CDCP1, CTNNBL1, C4A, NIBAN2, ARL5B, ZNF790, APOL2, SAMD9, IFITM2, SLC26A6, PODXL, ANPEP, TMEM131L, SERPINA1, PPY, GBP1, TNFRSF6B, SERPINA5, NRP1, RAD51AP1, C3orf52, AIM2, MASTL,
EFCAB12, TAPBP, CYTH1, CPED1, MRPL44, PSMB10, BTN2A1, MYO10, C12orf56, ATP2B1, ERP44, REC8, WNT5A, RGS2, TAL1, TUBAL3, OR2T8, CADPS2, MCM3, PSME1, SLC8A2, CXCL10, IRF3, PSME2, CDC42EP2,
C4B, TAGLN3, OR52N4, NMI, GANC, CTSS, RUBCN, OAF, FLT3LG, LNPEP, RET, ANKFY1, STAMBPL1, VNN2, CHD6, PRMT5, IGFL2, TRIAP1, GOLGA6C, DDX10, TRIB1, IL4I1, FAM13A, GOLGA6B, DOC2B,
ADGRL4, ASAP2, ZFPM2, LZTS3, ARHGAP29, HES7, RGMB, ITGA2, CLUH, RAB27B, IL36B, SLCO5A1, PLPP2, TNFAIP6, NFE2L3, USF1, TNFRSF10A, BTN3A3, IGF1R, SALL1, ZNF107, KRT16, ROBO4, RHBDF2, SYT15B,
MAP4K4, NASP, IFNB1, ZNF43, CMTR1, SAMD9L, SH3PXD2B, B2M, CXorf38, RXRG, TRABD2A, ANKRD52, DGKG, UGT3A2, ADAR, ZHX1, PLK3, NOC4L, SLC25A13, SMARCA5, EFTUD2, DDI2, MX1, KDSR, INSYN2B,
MMP13, BDKRB1, HDX, IKBKE, GTPBP1, IRF9, KCNG1, NT5E, ZDHHC14, DRAP1, RNF19B, PTGIR, ARHGAP22, ZNF24, NOD2, OAS3, SPSB1, ST3GAL6, TMX1, CAPN15, CDYL2, KRT79, TRAF4, RESF1, PTPRA,
CD74, PLAAT2, ZNF675, CXCL11, TMEM63A, PECAM1, CSF1, SLC35E4, GRWD1, TMEM63B, DUSP6, CLDN14, RICTOR, HEXD, MAP3K5, DHX34, DEFB1, MRPL41, RAB43, MYD88, CLIP2, MCL1, ZNFX1, DOCK2, IRF2,
MRPL10, ZFYVE26, SYT12, THEMIS2, IFIT2, CEP170, C1RL, EGR1, LAMC2, RNF148, KRT17, RPGR, BRIP1, USP28, BLZF1, SOCS1, PPT1, AMBRA1, RTP4, KAT2A, GPANK1, SCLT1, ANTXR2, CENPH, THOC2,
SIGIRR, SLC30A1, PSMA2, ARID5A, TNRC6B, NEFH, CCDC146, BORA, IFI35, KDM4D, KDM5A, IFI44, GMPR, STING1, GCA, RFX8, TRIM47, CYP2J2, HERC5, NOL6, OR51E1, GLCE, TRANK1, ESYT3, NOC3L,
RIPK1, UBALD2, PEMT, SLC20A2, HFE, HOXD4, UPP1, KREMEN2, FOXL1, HVCN1, QTRT2, HLA-A, IFIT3, DCBLD1, ZNF350, SYTL3, EHD4, SEC14L3, LAP3, BTN3A2, C5AR2, SP140L, RNF213, MTCL3, XRN1,
IDO1, MEOX1, LGALS9, IGFBP6, NCEH1, B3GAT3, PHACTR1, ICAM1, PDE4D, OGFR, BST2, LRRTM2, SLAMF8, EVA1A, ATXN7L3B, BAZ1A, INPP5J, DDX18, CD164, DDO, ZNF467, SLC22A4, GPR65, BRINP1, KRT86,
NUP153, LRRC10B, RNF169, LARS2, HELZ2, SLC13A5, EPHA2, ZNF618, MDK, CALHM3, CSNK1G1, SULF1, CDK17, MLKL, P2RX7, ALOX12B, PSMB8, URB2, ZMYND15, TLDC2, PML, APCDD1L, GAB3, MILR1, EXOSC10,
RNF168, BATF2, TMED5, GBP5, HMGA1, MED24, TIMP1, RIN1, TRIM25, OAS1, TFAM, TNFRSF19, MAP3K11, TNF, DCBLD2, APOL3, MINPP1, PHLDA1, TDRD7, NCOA7, SCO2, TMC6, ZNRF2, PARP12, PNPT1,
CCRL2, TG, ZCCHC2, VEGFC, PCLO, ILRUN, IRF7, TGM2, IER2, HLA-F, PTN, SYNJ2, UCN2, CFAP45, PANX1, CIMAP1B, NT5C3A, SOAT1, CDC25A, ASAH2, C3orf38, TNFSF18, CCR9, CSAG3, GMNN,
MAX, RAP1GAP, PDGFRA, FCHO1, IL7, CITED1, NDUFAF4, SLC7A7, FBXL14, CFLAR, PATL2, ENTPD7, PMP22, C4orf33, PRKCE, APOBEC3G, PSD4, PKIG, OGFRL1, PCGF5, MYBBP1A, DUSP10, PLA2G4A, ADAMTS4, RNF114,
CCL8, MLLT11, NRIP1, ERAP2, CCL5, TREX1, UBA7, TLL2, TLNRD1, NR3C1, CLIC5, UBA6, SLC1A3, DHX58

Decreased expression (1286):
NPIPB2, ANKRD37, RBM24, SCRN1, ARL17B, CCDC159, EIF4EBP2, TRAM2, PLCB4, ZNF287, FAM168B, SPART, RPGRIP1L, TMEM256, UNC119B, SERAC1, PREPL, OXCT1, MOAP1, PXK, EXOC6B, PHKB, MFAP5, SLC2A13, PCDHAC1,
APLP2, ZC3HAV1L, RNF19A, OSBPL1A, CPZ, DOK4, SIRT3, CXCL12, EIF3L, EPB41, DEPTOR, PABPC5, TRIQK, JDP2, A1BG, SPIN3, FAM114A1, CDNF, DSEL, ISCU, GPR155, RUNDC3B, DMGDH, DNAJC4, ATP9B,
UBAC1, KIF3C, HSPB3, MARCHF2, MBTPS1, NADSYN1, MAPK1, ALDH7A1, PCSK6, CILK1, CSRP2, ARB2A, VDAC1, TMEM47, NPRL3, HSD17B6, ID3, TMPO, ILDR2, HSPB7, CLIP1, TJP2, CDKN2B, HAGH, SNN,
SLC35A3, DKK2, ZNF821, SERPINF1, PHGDH, IPO5, MRO, NUCKS1, RANBP9, VWA8, ZBTB8A, ADAM32, LOX, NUPR1, AKTIP, PPP1R3B, LRRC75B, GLI2, TMEM220, SLC9B1, ROGDI, IQCJ-SCHIP1, SH3RF1, SYDE2, SPECC1L,
STK24, TMEM268, ADGRA3, NRBP2, PIGZ, COL18A1, TMEM106C, RNF10, SYBU, CDIPT, ARHGAP5, B4GALT2, CD99L2, SLC4A4, CCDC6, PGGHG, ZNF419, CUTC, RNF14, NFYB, UQCC6, PIAS2, AGTR1, PRKACB, CHMP2B,
SMTNL2, GTF2H5, ATP6V1G1, TMX4, ARHGDIA, ATP11B, COL26A1, GATD1, PLCD1, SLC9D1, THBS1, PKP4, CCKAR, LIN7A, FAT3, PLCD3, COL8A1, PDK3, ANKRD44, TCAIM, PBX4, SERPINA3, PLLP, DNAJB1, ICA1L,
ZNF789, SNX30, SHC2, RAB11FIP4, RAB21, NAA40, MPZL1, PHF20, SORT1, CLASP1, GDI2, CNN3, TXNDC5, RHOBTB1, NDUFAF8, PABPC1, RPS26, EIF4H, FAM228B, DMPK, SMCO4, MIEF2, PARPBP, ZNF586, TCEAL2,
SLC12A2, SEPTIN11, ADIRF, MAGI3, NAALADL2, BCAR3, FOXP2, PRKAG3, OTUD3, WDR83OS, C11orf24, MSRB2, MTURN, BRCA1, PXDC1, ZNF853, CTSF, GALNT11, EFS, PYGO1, OSBPL5, REEP2, PARN, HCFC2, VMA22,
ZNF555, RWDD2A, LTA4H, SERINC5, CHSY3, SMAD9, CREBL2, NDUFA13, GXYLT2, KCMF1, ERGIC1, ARMCX2, SFR1, BBOF1, COTL1, COQ7, HIF1A, ZYG11B, ZNF660, CDC16, PTPRS, LMO7, TEX261, FDPS, ZNF674,
PDLIM5, TCAF1, RALGPS1, RABL3, MTSS2, ITGA4, NAT9, SLC2A11, KIAA1191, KATNA1, IARS2, EFCAB13, NMT2, GID8, FERMT2, PCDHB16, MYO5B, ZDHHC20, LMBRD2, ARTN, BAHD1, ACO2, CZIB, TCTN1, TANGO2,
SELENOW, KLHL24, MVD, PLS3, CTNND2, SEC61A1, G3BP2, ATP6AP2, POLD4, EFHC1, FGFBP3, ACTG1, IBA57, AKT1, GPRASP2, HACE1, C2orf76, RAPGEF6, HADH, SLFN14, HGSNAT, XRCC6, FARP1, ZNF827, MYADM,
NCOA1, MKX, MOSPD3, THBS3, ATPSCKMT, HOMER2, EPB41L5, VPS72, NDEL1, TTC3, SC5D, HEATR5A, LSR, SEPTIN2, OSBPL8, OSBPL2, TMPRSS9, RWDD4, PCSK9, NPC2, MCU, CHRD, UST, POLR2B, RCAN2,
ENPP4, PALS2, FSTL3, CERCAM, MORC4, PPP1R13L, SPECC1, GLYAT, AS3MT, C4orf46, HDAC11, PFKL, CIMAP3, FBXL22, PADI1, HYCC1, SLC25A16, DARS1, ACOX3, AMY2B, TMEM45A, ANXA6, EEIG1, ETFDH, LIMCH1,
IGF1, CAPN7, ZNG1C, KIF3A, SEMA3C, NUDT3, CYB5R5, CA5B, SEMA5A, ADCY6, PID1, PRPSAP2, KCND2, RALGPS2, NEDD8, TMEM116, OST4, RTN2, FGD6, ARHGAP28, MPND, ZNF33A, DDX50, USP40, CORO6,
SPNS1, SEC22A, RYK, MRPS16, SHISA4, SMARCD3, CMIP, LINC02762, GSR, GLTP, ZKSCAN2, PLD2, PLCL1, SCRG1, SLC8A1, ZNF704, ATP6V0D1, RAD23B, FBXO17, VPS13A, HOOK3, MRPL51, KLHL27, DOCK7, FTO,
ALDH6A1, NKAIN2, RAB2A, BTBD2, NEGR1, HABP4, ANXA2, SPAAR, ATP5MJ, NACC2, METTL22, ZC3H6, RAB40B, LMBR1, ERBB2, TMEM263, PPP1R3G, MEA1, SMARCC1, DPY19L2, ERI3, PITPNM3, ZNF16, PYCR2, MAF,
LNX2, ZNF69, TUBB2B, ZNF850, AZIN1, LRP5, FKBP14, PRKCI, SPEG, IDNK, CYTH3, ZNF85, SPAG16, PET100, DIS3L, PHF10, NPLOC4, COL14A1, FRY, RPS6KA2, GOLGA8M, OMD, SLC16A7, MLLT1, VTI1B,
MYL11, TBX5, FICD, KIAA1328, ACSS3, CNIH1, TMEM120A, ANKRD50, HOXC4, IVD, SRSF6, CRIP2, BPNT2, ABCB4, TGFBR1, TMEM231, DCLK2, IL21R, RNF103-CHMP3, ABCC9, NT5C2, AMFR, TULP4, MINAR1, HSPB2,
SYNE2, GPX4, RBM3, PRUNE2, PRKD1, CCL28, USP22, EMD, GADD45B, MAP1LC3A, PLOD2, C5orf46, PGAP1, ELOVL5, ASB8, ADAMTS1, RIOK3, PMM1, GOPC, RBMS3, SNTA1, GMDS, BACE1, COMMD1, AKT2,
RNF103, YKT6, TMED4, MTCL1, GOLGA8N, PCARE, DAAM2, SMARCA1, LASP1, NCOA3, PHYH, DUSP28, ZFP2, CNTNAP4, PPIP5K1, DBNL, DLG5, RDX, SREBF2, POLR2J3, DYNLT3, KLHL7, BRD3OS, MNMIP1, SMOX,
DDHD2, PITX2, SH3BGRL, ATP6V1D, ULK4, FBXL7, SERPINB7, ATP7B, AGTPBP1, KXD1, SPAG9, CUEDC2, TMEM167A, DMD, GNAQ, CALD1, TPGS2, PLAAT3, TRAPPC6A, LTC4S, PDE7A, DUSP14, PRSS23, EPGN, EIF3F,
RRM1, TRNAU1AP, UBL5, FBLIM1, GGNBP2, RHOQ, TCP1, HBG1, PDZD2, ARHGEF17, ARHGAP32, DCTD, ZFYVE9, STK32C, RNASEH1, LRP6, EXT2, TASP1, SCRN3, VMAC, DIRAS2, ZDHHC2, IDE, ITGAE, BLTP2,
FTCDNL1, ZMAT3, JMY, ALG14, CLIP4, GRIA3, DRD5, DUSP22, FAM133A, KCNK1, APBA1, SNX29, NOP53, TPD52L1, RXRA, RTL8C, XYLT1, ARF4, MKRN2, FBXL3, LPP, DCXR, SLC25A4, IFT22, STAT5B,
PFKFB2, VMP1, PRKAB2, COX6B1, STON1, ATXN1, MEX3B, HMGB3, PEX2, NKIRAS1, PODNL1, TRAF5, RBP1, RNF11, SDC3, CUL3, ZNF358, CHID1, KIAA0232, PFDN5, GBE1, LYSMD3, CDC6, SMAP1, PRKG2,
FSTL5, DBNDD2, PUSL1, TPM4, ZNF248, UBE4B, VASP, MICU1, CNRIP1, ACVR2A, SFRP2, TBC1D16, PDK2, LDLRAD4, UQCR11, RASSF2, SUMF1, FAM219B, SLC2A4RG, IRX2, ARMH4, ARL4D, LNPK, EIF1, HECTD1,
SAMD1, GLIPR2, WASF2, FDFT1, SLC7A4, YWHAQ, GSTM3, GPD1L, DIO2, SETMAR, ARSG, PHF20L1, ARL3, NXN, CDC42BPA, ZMAT2, RP9, EFCAB6, TWSG1, NINJ2, RRAD, NAP1L1, TRAPPC2, PJA2, DPY19L3,
SERGEF, IDH2, CEP78, ZNF658, PLPP1, USP34, KCTD16, GPS1, NSMCE1, EFEMP2, SLC35E2B, LDAF1, TM7SF2, SAMTOR, DSE, MYL9, CAPZA2, ASXL1, PCM1, ATF6, STBD1, CIRBP, PRPH2, NISCH, INTU,
TUFT1, CCDC144A, LMOD1, SEMA3D, SAE1, TLN2, PELI2, RPL3, CNKSR3, SOD1, CETN2, NAP1L3, CLCC1, SLC44A3, DDB1, SEC63, LRP3, DDX6, VPS4A, CSDE1, TM4SF20, PODN, DNAJB6, PCSK1N, ID2,
ERG28, FCGRT, MYOM1, SIAE, CIBAR1, PATJ, HAUS2, ASPSCR1, ITGBL1, FGF14, WDR1, VEGFB, DIP2C, PWWP2B, FAM20B, USO1, CMPK1, PCBD1, HOXA7, CHORDC1, TXNDC16, TUBA1A, RHOC, RAB4A, BEND7,
A2M, ATRNL1, ACOT2, VAMP7, LRRC51, ITCH, GTF2H1, SNX25, BET1L, OSBPL10, OAZ1, JHY, USP46, NTN3, METRN, UBE2Q2, MAPK9, ACTC1, PDZD4, AKAP5, ZNF565, TAF10, MFF, LARP1B, MACIR,
ATP9A, ARF1, KIF23, CEMIP, DDTL, GAS6, ZFP90, BCL11B, SYAP1, DNAJB2, RNF167, ECM2, AMACR, CACNB1, ALDH1A1, NUDT18, CHPT1, PKIB, CEP63, TLCD2, ZNF286A, OGN, SNX3, ZNF331, RNF181,
ACTRT3, GTF2IRD2B, H3-3B, C1QTNF5, TADA3, CSRP1, ANXA3, PLAC1, DNAJC3, RFNG, SEMA3E, HSBP1L1, CERK, CASK, RASGRF2, PCDHA6, GLS2, IFRD1, SLC39A4, COPB1, OAZ3, TMPRSS4, PRKG1, SMARCA2, GOLM2,
PGRMC2, SMC5, PLPPR2, STX7, KMT5A, TPRG1L, PALM, FGFR2, JPH2, CAPZB, TCFL5, MYH10, GABARAPL2, NOL9, AHCY, GET1, STAU2, STK26, HBS1L, ACO1, PACSIN2, MAP4K5, VGLL3, TBC1D12, NKIRAS2,
TNFRSF10D, MLEC, STRN3, PRADC1, RNASEK, SIRAL2, RGS11, ARL8A, RTL8B, ARPIN-AP3S2, TRIM29, MAN1A2, ASAP3, PARVA, PHPT1, TMEM98, TMEM119, VDAC2, TNMD, B4GALT7, TMEM80, ATP5PF, EMX2, LZTS1, STK38,
KCNMA1, TIMM21, BEND6, CISH, GORASP2, CHML, SLC41A3, SMIM10L2B, ACOT1, ZDHHC17, MROH8, DENND10, TLCD4, WDR31, KLHL22, CCDC54, PDHA1, SIAH1, ZNF521, CTIF, MAPKAP1, PLA2G12A, NEIL2, FTL, ABHD5,
MREG, GALNT2, C19orf67, PYGL, CHD3, PPP2R5C, TYRO3, CEP112, PRC1, ATP5PB, DIPK1A, GNPDA2, SGMS2, TMEM170B, NENF, DCAF4, PRPS1L1, ZFP28, SLC16A5, CAMLG, DORIP1, KLHL36, AJUBA, GOLGA8R, EHBP1,
EML1, CRTAP, ORAI2, PTPN11, KIF20B, TMEM17, TBL1XR1, PCDHB5, BCLAF1, BBS1, BAD, SPEM2, MYOZ1, ZNF503, CLHC1, YBX1, TBC1D10A, AHNAK2, DSTN, GEMIN8, TRAK1, CREB1, CGREF1, BPHL, VIM,
CADPS, CPQ, RAB15, ATL3, RALY, NAXE, SLC4A3, DTWD2, KCTD7, KIDINS220, ZRANB3, GRHPR, RNF115, MMUT, SEPTIN5, DCTN2, CAPN2, NEK7, MAGIX, LRRC27, GSTP1, ZFX, USP47, GNB1, SSX1,
GIPC1, DSG2, GPC6, SERF2, DPY19L1, TET1, MGST3, CCNG2, ALDH1B1, CEP70, PACSIN3, TOP6BL, MAP6D1, ARHGEF9, SLC30A4, AOPEP, ACTR1A, NEXN, YPEL1, ARMCX3, ZNF124, AGL, PPFIA1, CCDC92, ZNF474,
INPP4B, TNFRSF17, PEBP1, ZNF449, NUTF2, SIRT2, ZNF664, DHX40, MACROD1, ANK2, TMEM64, THRB, MFAP3L, ICMT, ZMYND11, PCDHGA7, TMEM167B, PRDM5, MYO3B, MAP7D3, ZNF34, CD151, EXD2, PXMP2, HADHA,
PRSS12, PPP1CB, ABCA5, ZXDA, NAAA, MSRB1, MSRB3, ATP1B1, TRAK2, ANO10, SFT2D2, TARS3, VKORC1L1, JADE1, EOGT, MBNL1, H1-2, CYP20A1, SLC25A6, REPS1, FNDC4, AK1, CPLANE1, JAM3, ATP8B2,
MAMDC2, ZNF93, LIN7B, LANCL2, CD4, PNPLA4, SLC35E1, TMCO1, CREG1, MFGE8, KCNMB4, RABGAP1, C5orf63, C22orf39, CNN2, SLC48A1, PBLD, PTPRF, PCDHGB4, FAM120AOS, RSU1, HRCT1, PPP1R12A, GCNT4, PPP3CA,
APMAP, RPS15, KBTBD7, COL9A2, SEPTIN8, TMEM192, PHKA1, SLC35F5, PAPSS2, TMEM168, PABPC4, FBXW11, DEGS1, MOSPD1, SNRPN, PSENEN, RAVER2, PCYT2, TSPAN17, KCNK15, MGST1, GFOD1, SLC66A3, CYP2U1, SLC25A39,
ANAPC15, BTBD10, NRBF2, NME4, PPP1R14A, FAM8A1, SWI5, NLRX1, MTARC2, TMEM200B, IGBP1, IMPG2, LCA5L, FBXO27, CAVIN1, SYNC, GALNT10, ULK2, EEF1G, KRABD4, LINGO2, NEK6, CD200, RNF150, CDK3,
NPY1R, TBC1D20, TEN1, TDRKH, EFR3A, CTNNB1, TMEM237, COX7A1, PAWR, NANOS1, ZNG1A, MMAB, SAR1A, CHCHD10, LMCD1, NBEAL1, TBC1D5, INPP5A, FPGS, CDKN1C, ARL4A, DCAF6, TRIM16, JAZF1, UFC1,
UBE2D4, DAG1, RNF130, PDLIM2, CCT6B, ARHGEF33, SH3RF3, SRP14, SNX18, PDE1A, AMZ2, CCDC3, CCNQ, PRKAA1, KATNAL1, HCN3, RNF217, TUBB2A, FLII, BOK, TRPC1, WBP1, RWDD1, RAB23, GPR161,
TES, PKP2, ELMOD2, HAAO, EPS8, PPP1R3E, C21orf140, FNDC1, SLC25A29, ERCC2, HHAT, TCEAL6, ARNT2, NT5C3B, IRAK4, BBS9, TRAF7, NDST1, WWC2, EPHB2, MPC2, RFX2, GNAT2, CRY1, PABPN1,
COMMD3-BMI1, CRYAB, PLAG1, RNF41, PDE5A, CNPPD1, LZIC, DHCR7, SETBP1, UNC13B, CRAT, EMC9, ZNF487, MGMT, WASHC3, TRAM1, ST6GALNAC6, RELL1, LSM14B, YPEL5, EFNA1, SLC17A5, MAN2A1, MED20, FKBP9,
ARPC4-TTLL3, HNRNPAB, FBN2, ACADSB, FAM3A, PKDREJ, PGM2L1, AIG1, MPC1, SCAP, PTMS, VCAN, NDUFS6, COPZ2, MITF, PLN, CENPL, TMEM230, ZFYVE28, MIEN1, FHIP2A, PDZD8, RNF180, TAX1BP3, SLC46A3,
MEGF6, RPS6KB2, BCLAF3, PTPDC1, KCND3, CORIN, ZNF25, PPP1R12B, MIB2, EML4, PTS, GABARAP, FOCAD, ARPC2, KCNE4, CNST, CENPP, SLC25A1, UNKL, FAM171A1, DAPK3, GREB1L, RTF2, NPDC1, CORO1C,
FAM168A, PWWP3A, AGBL5, H2AZ2, NRG1, MAN2B2, CBY1, FGF21, ZDBF2, FAM229B, FYRD1, TMEM106B, CRISPLD2, MLYCD, CASTOR2, ELAPOR2, CMTM4, RPL22, MAP6, SCARF2, ESPNL, HSD17B4, MAP3K6, TCEA2, DDAH1,
PIGP, ARID2, ARL2BP, RNASE4, ZNF713, FITM2, PROS1, VSTM2L, ARHGEF6, DCTN3, RC3H2

Study: GSE253089
Link: https://rummageo.com/term-search?q=GSE253089
